Organism: Homo sapiens
Source: Enrichr library RNAseq Automatic GEO Signatures Human
Set type: genes differentially expressed between conditions of a GEO RNA-seq study

Up-regulated or higher (250):
A4GALT, AACS, ABCA1, ABCC2, ABCC4, ABCD1, ABCG1, ABO, ABTB3, AC004754.3, ACAA2, ACACA, ACADVL, ACOT11, ACP2, ACSL1, ACSL3, ACSL4, ACSL5, ACSS2, ADAM19, ADGRB2, ADM, AGPAT2, AHNAK2,
AIFM3, ALDH1A1, ALDH3B1, AMFR, ANGPTL4, ARHGEF26, ATOSB, ATP2B4, ATP6AP1, B4GALT5, C1QTNF1, CACNB1, CALB1, CAPG, CCDC9B, CD63, CD68, CDA, CDCA7L, CDKL1, CEACAM5, CHRD, CIDEC, CLCN6, CLIC3,
CLIP2, CNN3, CNPPD1, COL16A1, COL17A1, CORO2A, CPT1A, CPT2, CSPG4, CXADR, CYP4F11, CYP4F12, CYP4F3, DBI, DGKA, DHCR7, DHRS9, DMKN, DMTN, DSC2, DTX4, EEF1A2, EEIG2, ELMO3, ELOVL1,
ELOVL6, EML2, ENTPD5, ENTPD8, ESAM, ETFA, EVA1C, FASN, FDFT1, FGD3, FHIP1B, FLVCR2, FNDC11, FXYD3, FXYD5, GCKR, GNE, GPA33, GRAMD1B, GRAMD4, GREP1, GRHL3, GRK5, HAS2, HHLA2,
HIBADH, HMGCS2, HPGD, HR, HSD17B12, HSPA5, IGFL1P1, IQSEC1, ITGAM, KCNAB2, KCNMB4, KCP, KIF19, KLHDC7A, KRT20, LBHD1, LGALS3, LGALSL, LGR6, LIPA, LPAR5, LPCAT3, LPIN1, LSS, LTBP1,
LTBP4, MAN2B2, MAPK13, MAPK3, MBIP, MFSD2A, MID1IP1, MSLN, MYLIP, MYOM3, N4BP3, NEU1, NFKBIA, NKD1, NKD2, NPAS2, NPC2, NPSR1, NR1H3, OAF, OAS1, P4HA2, PACSIN1, PACSIN3, PAG1,
PAM, PAQR5, PBX4, PCDHGC3, PCSK9, PDIA3, PDK4, PDLIM2, PDLIM4, PDP1, PGD, PGM1, PHLDA3, PHLDB3, PI3, PINK1, PKIB, PLA2G2F, PLCD1, PLCE1, PLD2, PLEKHG5, PLIN2, PLTP, POFUT1,
POLM, POU2F3, POU3F1, PPFIBP2, PROM2, PTPRE, PYGL, RAB6B, RAPGEF5, RAPGEFL1, RASA3, RASA4, RASA4B, RBP4, REN, RHOF, RHOU, RIMKLA, RNASE1, RNF122, RNF145, RP11-515E23.1, RTN2, RTN4R, S100A14,
S100A4, SCD, SEMA3A, SEMA4G, SERINC5, SHF, SLC16A5, SLC22A3, SLC25A1, SLC25A3P1, SLC29A3, SLC2A6, SLC38A4, SLC52A3, SLC6A20, SP6, SPTLC2, SREBF1, SREBF2, SRMS, ST3GAL5, SUSD2, SYNE4, TDRD7, TIMP2,
TM4SF4, TMCC3, TMEM120A, TMEM135, TMEM256-PLSCR3, TMEM63C, TMEM87B, TMSB10, TMT1B, TMX4, TOP1MT, TSKU, TUBA1A, TUBB3, UAP1L1, UPK3B, UPK3BL1, UPP1, VAT1, WFDC2, WSB2, WWTR1, ZBTB7C, ZNF185, ZNF436

Down-regulated or lower (250):
NEB, TP53I11, DUSP18, TIGD2, TACC1, SHLD2, PRPF38A, LRIF1, SMAGP, WHAMM, ORC2, BRCA1, LCOR, MID1, NFYB, DENND1B, ZNF281, ASRGL1, SERPINA1, ZNF3, TRIOBP, HMGN5, MEIS2, NHS, HMG20A,
SLC16A7, FILIP1L, ISL1, ITGA1, KLRC2, RBAK, GDA, SERPINB1, DDX52, SPRY2, RUNX2, F3, PHF6, UST, ACOXL, TIMMDC1, BDNF, ZNF706, DTX3L, PDE7A, MED21, CWC27, SRP9, APOBEC3B, FBXO30,
ZNF215, PTPRB, STK38L, ZNF638, PRDM8, TAP2, CPSF2, SPAG1, ADGRG6, TAF1A, NRP1, ZNF41, FLYWCH2, GRB14, TAP1, RB1CC1, SOX4, ANGPT1, CEP83, SMAD3, SSX2IP, ANKRD29, MYADM, UBE2J1, CXCL8,
ATAD2B, CCN2, NRIP1, TGFB2, PPWD1, DAPK1, TOP3A, AASDHPPT, ADAR, SLC7A2, KRT10, RAP2B, F2RL1, ZNF322, SLC10A5, SMAD5, ARFGEF3, CABLES1, DKK1, ZNF106, ACP6, KRIT1, VAMP5, BMP2, NOAZFP,
CACNG6, FAAH, SLC12A2, PRICKLE1, PLAAT4, PLAAT3, NFKBIZ, TRA2A, IRF1, SAMD9, REC8, SCEL, AHI1, KCNJ2, MED30, ROCK1, SLC14A1, EVI5, RPS27L, IL1RN, WEE1, NMI, KANSL1L, SPRY1, NFKB1,
POGK, ATF1, IRX5, RNF168, B2M, HRH1, COBLL1, DCUN1D2, IFIH1, DOCK5, CCNJ, PSMB10, GSE1, NSMCE2, ELK4, C3orf52, GLCCI1, EZH2, IMPA1, ETS2, KLK6, MRPS31, CELF1, TMEM170A, AKAP12,
VEZF1, LIMA1, IL6ST, ZRANB2, IFITM3, PARP14, ZNF24, LOXL4, TNIK, ARMC2, ANK3, EGLN1, RBFOX2, MIER1, TOX2, TNS4, OSGIN2, NAB1, TOGARAM2, MINDY2, ANXA10, RASEF, SRSF10, ZNF576, CLOCK,
GATC, IFT81, SIX4, CCND1, SATB1, PKDCC, TRIM21, TTC6, TRMT13, ZBTB33, LYSMD3, CENPU, QNG1, MDM2, STEAP2, LOXL1, OTUD7B, ZNF644, RGS2, SVIL, NCOA5, SMIM13, CDC73, ARHGAP18, E2F7,
ERAP2, TMEM131L, GBE1, GPC4, FOXA1, ING3, UBP1, UBN2, TGFBI, IFT74, TRAF3, LYRM1, ROR1, PTER, FMNL2, ERAP1, PABIR1, GPRC5A, RAMP1, PDE5A, MCU, MORC3, NCBP2, TPPP3, PTPRO,
AKAP7, SYNE1, CNOT8, SRSF7, CLIC5, SKIL, PKN2, PMS2CL, TFB2M, MYO6, ARL13B, PSME1, CWC22, CEP135, RASSF3, PALLD, GNL3L, PRKCG, ARL14EP, CREB1, JCAD, PTPRK, ZCCHC2, PAWR, TNS1

Gene list: Define Inhibitory Lxrs Pparg GSE77039 2
Study: GSE77039
